Gene set: CRCGN015_MCF10A.TP53.M_24H:I21
Species: Homo sapiens
Database: Harmonizome dataset Carcinogenome Chemical Perturbation Carcinogenicity Signatures
Description: thiotepa 10.99 um perturbation at 24 h in MCF10A.TP53.M (Carcinogenome)
Set type: small molecule perturbation
Association: gene-small molecule perturbation associations by differential expression of gene following small molecule perturbation
Measurement: gene expression by L1000 assay

Increased expression (10):
- UGDH (UDP-glucose 6-dehydrogenase)
- INPP4B (inositol polyphosphate-4-phosphatase type II B)
- TCFL5 (transcription factor like 5)
- MINDY1 (MINDY lysine 48 deubiquitinase 1)
- PKIG (cAMP-dependent protein kinase inhibitor gamma)
- PCK2 (phosphoenolpyruvate carboxykinase 2, mitochondrial)
- CERK (ceramide kinase)
- TIMM17B (translocase of inner mitochondrial membrane 17B)
- BLMH (bleomycin hydrolase)
- TBC1D9B (TBC1 domain family member 9B)

Decreased expression (8):
SLC5A6, SMNDC1, PLP2, HSPA1A, HIF1A, ACAA1, CORO1A, MTERF3
